Set: GBP5
Species: Homo sapiens
Database: Harmonizome dataset LINCS L1000 CMAP CRISPR Knockout Consensus Signatures
Link: https://ncbi.nlm.nih.gov/gene/115362
Set type: gene perturbation
Association: gene-gene associations by differential expression of gene A following perturbation of gene B
Measurement: gene expression by L1000 assay

Increased expression (250):
RPS4Y1, PCNA, EIF1AY, KDM5D, PUF60, RARRES1, TFPI, FHL1, NPY1R, PLN, CASP10, CCND2, COL4A6, E2F2, ABCG2, IL33, GPX3, AKR1B10, TMEM100, BCHE, ACTG2, FABP1, SORBS1, CD320, VSIG4,
SLC15A2, STOM, CXADR, AGTR1, CSGALNACT1, DCXR, PDE8B, C7, DDX3Y, ADH1B, BAMBI, LTF, SUB1, TIMP4, SCRG1, PCK1, MS4A4A, FOXG1, DMTF1, DHRS11, TNC, IFRD2, SEPHS1, IKBKE, CHRDL1,
SLC4A4, COPS7A, EFEMP1, BPHL, SLC47A1, GNAS, CYP3A5, CPS1, SKIC8, RNASE2, CNN1, NELL2, GINS1, UGP2, CDCA4, PBX1, GPM6A, GMDS, BOP1, CAMK2N1, TCIM, PLPBP, ADH5, HLA-DQA1, GRB7,
ITGA8, F3, TTTY15, CDO1, USP9Y, CRLF1, DIPK1A, DES, GLYAT, LAPTM4B, H1-10, MCUB, GSAP, AKAP7, TGFBR3, SUCLG2, OGFOD3, MT1F, SPARC, PRMT1, SLC2A5, C1QB, ID4, TXNIP, ALDOB,
LSM2, TNFAIP8, COBL, TMEM47, LMO3, MT1G, ACE2, NME4, FABP7, BBOX1, FCGBP, OPN3, NR2F1, DCUN1D4, HGF, B9D1, CDC42, ITIH2, HSD17B2, SCN3A, DHFR, ADAMDEC1, COPE, GLDC, MYH11,
DPP4, TMSB15A, SLC1A1, TMEM160, TNFRSF17, ALDH3A2, PIP5K1B, PRTN3, IFITM3, CTSB, TYMS, RAB11FIP2, RBPMS, SSX2IP, LMOD1, MMP7, C1QBP, NANOG, GET3, QRSL1, DDIT4, CIAPIN1, CYP3A4, SCGB1D2, ALDH4A1,
AHCY, ANOS1, PDLIM3, TM4SF4, SALL1, HTR2B, NDUFA7, ATRAID, LGALS13, YTHDF1, TMPRSS2, SERPINB6, SERPINB8, SHMT1, PLK1, BMI1, UGT2A3, CCR2, HEY2, SI, VIM, PEBP1, SIVA1, MCM6, CYTL1,
RRP7A, PDE4D, ADA, ZNF204P, GABRP, NME1, EEF1D, GPD1L, TRMT2B, CYC1, MMRN1, RRAS, MAMLD1, HHEX, AKR7A3, EDN3, CD38, CALD1, NVL, CPM, HSD11B1, KCNMB1, AMPD1, GAL, TENT5C,
SELENOP, LPAR6, CCNA2, VNN1, TAF9B, NIPSNAP2, PXMP2, GAP43, IMPDH2, PBLD, GBA3, HS3ST1, FGF13, PAGE4, BSG, TPM2, EPAS1, CHEK2, BET1, CETN2, CPE, ACD, AQP1, APOM, ATP8B4,
F2R, ME2, POLR2D, TMEM230, LSM4, NRCAM, KCNJ16, SGCG, IL17RB, DLL3, GCAT, DIRAS3, SNRPB, LIMD1, BTD, SFRP1, KRT7, DNASE2, CCL8, MT1H, PHB2, AK4, MCM4, NPY, CYP4F3

Decreased expression (249):
XIC, STK10, LAMP3, TSPYL5, RHOB, LEF1, STC2, TRIB3, CXCL8, S100A2, IGFBP4, DOCK9, PEG10, DHRS2, PIP, CRABP2, DDIT3, HOXC10, RGCC, CA12, G0S2, SLC2A1, ACSL1, MGLL, TWIST1,
HMOX1, HSPA4L, RUNX3, PRAME, TOB1, MID1IP1, SPRR2B, THBS4, KRT14, COL11A1, HSPA2, LRRC15, DUSP10, GAB2, COL16A1, PLEKHM1, CD83, GPC3, CYP2B6, NR4A1, CPT1A, SERINC5, TPBG, CRISPLD2, CYP27B1,
SPRR1A, HSPA1A, MECOM, RGS16, CCP110, HOXC6, NDE1, THBD, ZNF395, CD58, PLXNA1, PCOLCE, EMP2, HSPA6, KPNB1, RUBCN, SH3BP4, FNBP1, SFRP4, TYMP, RELB, HMGCS2, IL1RN, GAS7, IFI6,
RGS3, FABP4, TTC39A, KLHL24, COMP, ADIRF, HLX, SEMA3C, SYNE3, SWAP70, CDH11, HTATIP2, FAM117A, SPRR1B, NCOR2, ROBO1, ABLIM1, MET, RIN3, UTP14A, PFKM, ASS1, ABCC1, FOSB, RAB9A,
MIR22HG, SLC31A2, LY75, NIBAN1, CHST2, TFRC, ELN, MMP13, PLS3, ZRSR2, FTH1, NUPR1, ALCAM, EMP1, SLC7A11, SLC38A1, ITGAM, SLC7A1, MAPKBP1, BRD4, KLF7, MAGEA3, TMEM204, COXFA4L2, SPRY2,
SNAPC1, FOXJ3, TFF3, SHOX2, NPC1, MFAP3L, COL5A3, PPFIA1, VWF, DDX42, MYO1D, MICAL2, ATP2B2, IRAG2, BCL2L2, GSTP1, IDS, OLFML2A, PRPF4, AUTS2, BACE1, LIMS1, MAPK8IP3, SGCB, ADM,
CD55, IFI30, ATF3, ATG3, MMP11, DKK1, SMC1A, FAF2, TRPV2, PRRC2C, LY6D, SLC7A8, ISG15, KEAP1, RASGRP3, RARA, EXPH5, CAMKK2, IER5, IL1R2, CFTR, PPP1R15A, SEC14L1, ELOVL5, PAX5,
DUSP7, SLC2A6, SLC12A7, MCCC1, PFDN2, NFATC3, DDX3X, SUPV3L1, PLIN2, ZBTB18, BCAT2, COL5A2, MAP4K4, GEM, SERPINB2, NCF2, GOLM1, DAAM2, FOXD1, ZNF423, PANK3, MYO6, CD248, SCD, ITSN2,
SPON2, KDM6A, RHCG, ARAP1, MAGEA12, CILP, SECISBP2L, EGFL6, PIGG, NPTX2, AFF1, SYNE1, GADD45A, CTSK, RNF19B, TRIM8, SYNGR2, FXR1, SHMT2, IRS2, VASH1, CEBPB, P3H1, GADD45B, EVA1B,
MED13L, SLC20A1, CYB5R1, NCOA3, LAMP2, APOLD1, SLC3A2, CCR7, JAK1, DSG3, CHAC1, KRT6A, CCL17, DDX21, GAS6, SYT1, OLFML2B, TCEAL9, WIPF1, CYP2J2, SLC7A5, MOAP1, CYP4B1, MTCL1
